# BRD-K18768614

Organism: Homo sapiens
Source: Harmonizome dataset LINCS L1000 CMAP Chemical Perturbation Consensus Signatures
Set type: small molecule perturbation
Association: gene-small molecule associations by differential expression of gene following small molecule perturbation
Measurement: gene expression by L1000 assay

Increased expression (193):
PAFAH1B1, COL1A1, COL1A2, COL5A1, COL3A1, LUM, RHOB, COL4A1, WNT5A, MMP12, SCAND1, ARHGAP35, SHISAL1, MAP3K6, EPHB4, TOP2A, SFN, H6PD, GSTM4, PFN1, COL18A1, ACOX2, SNRPF, VSTM4, PHB2,
SPARCL1, EGFL7, ZEB1, FGF7, CHRD, DALRD3, RALGDS, SLC25A11, SPRR1B, POGLUT2, EDNRA, SIRT4, PKIG, SPRR2B, VEGFB, EXOC2, COL6A3, TCEA2, SULT2A1, OGDHL, RPS15, MTTP, STAT6, B4GALT5, SREK1IP1,
ENO2, F2R, WNT2B, ARHGAP6, ITGA1, RHCG, HEPH, KRT6A, LAMA4, FTL, RPS15A, LY6D, CBLN1, FAM149B1, CTDNEP1, GRK6, LRRC32, SPON2, RPS14, RALA, COL16A1, GRM1, CYP3A4, DCN, COL4A2,
ATP5F1D, PSG1, CCN4, NCKAP1, ZNF282, PEX14, MSL1, RMND5B, ANGPTL2, RND3, MYO5A, WFDC1, FGF9, TMEM204, PDGFRB, CLDN5, IL24, MMP2, COL6A2, PCDHGA10, RAB1B, WDR82, KRAS, RARA, JRKL,
BHMT2, MMP9, ZNF512B, BBOF1, JUND, CALML3, TAF1, TLE1, RAB23, SLC8A2, VPS72, SMARCE1, SPRR1A, PCP4, NID1, COPS7A, KRT16, PRICKLE3, FADD, OPA3, COL15A1, ZYX, RPL22, EMILIN1, ALDOB,
CRTAP, ADAM12, PPP2R5E, GOLIM4, NUAK1, GREM1, IER3, SLC2A2, KRT13, C1R, STRN4, MSC, TAGLN, OLFM4, RHOC, TMPRSS11D, CERT1, NRXN2, IL1RN, PLCH2, MVP, KDM5B, ARG1, CHGA, DIXDC1,
FBLN5, ICAM3, VSX1, TLE5, TGFB1I1, MRPL4, ISLR, FBXL2, NHERF2, PTK7, ACTR1B, RASGRP2, RGN, IGFBP4, DMBT1, STMN2, CDO1, MEGF9, USF2, NEUROD1, TNFRSF14, F2, TMEM121, SNAPC1, ADH1C,
SERPINC1, GASK1B, MFAP2, AHSG, AKR1B10, CCDC85B, ADGRG3, ZDHHC18, NMT1, SULF1, ANXA6, IL4R, SOX13, KLF2, CDC42EP3, FASTK, GPR162, MMP1

Decreased expression (216):
NUCB2, LRPAP1, UBE4A, GPR75, FDFT1, SMIM14, PTTG1IP, WIF1, BTBD18, CD8A, SNX29, YWHAB, EBLN2, PPT1, PDCD4, BLCAP, HACD2, LONRF3, ORC1, MBD1, FRMD4A, CATSPERB, DRICH1, UBE2A, PPP1CC,
STAT4, SEMA6D, EIF2S2, OVGP1, GNMT, ERO1B, GLRX, EZH1, DCAF4, BTNL2, REPS1, RPL19, OR1A1, R3HCC1L, PACC1, CRELD2, ADCYAP1R1, ACTN2, PDIA6, NANS, ADPGK, SCTR, GRK4, VPS26A, EPRS1,
NKTR, PI15, MYH15, EMC7, RPL32, DLX4, SLC35B1, TOB1, PDE4DIP, SCAF4, RAPGEF2, SPAG9, PRDX1, ALDH5A1, MCTP2, ACSBG1, DMTF1, LINC03124, HMBOX1, MLH1, MAGI1, ATXN2L, CDC14A, EOLA1, TMED10,
MIA, PSMC1, SLC9A6, CSE1L, ADI1, CPA2, CORIN, MON1B, ZMYM5, MYH6, CCDC28A, TRAPPC2, SLC31A2, TMA7, MPPE1, APOD, ELF5, SSR4, RLN1, L3MBTL1, LRAT, PAFAH2, JPT2, SNF8, KDM4A,
TMEM62, RPL4, GP2, DHRS2, NAA16, PLSCR2, ATG16L1, DNASE2B, PSAT1, CAB39, BTG2-DT, ANAPC5, RPL37A, SLC46A3, PPP2CA, RPL31, ELOVL5, POM121L2, NME1, GPC5, TBPL1, NBR1, PRAMEF11, SERPINI1, PLEKHA8P1,
JAKMIP2, SPIB, TRAF3IP3, SLC68A1, TSPY1, CSNK2A2, CTNNAL1, REEP5, TTC39A, ZNF208, RPA4, GK3, FAS, KCNA2, TTC13, ASB7, NDC1, LAS1L, DPP8, ZNF211, ARHGEF26, CCDC7, DCLRE1C, EMP2, ALOX15B,
PPT2, PCTP, PRKG2, STRN, RPS23, GNRH1, PAPSS1, SGPP1, TMEM59, ADIPOR1, ME1, NOCT, ZNF10, HRC, SEC23B, MBTD1, GOLGA2P5, GJC1, TESK2, RASGRF1, KCNMB3, MAPRE1, AVPI1, MFSD1, PIK3C2B,
SLC16A10, PRPF4, NOD2, HSD17B4, UQCR10, GPATCH2, RPS18, ALAD, ZNF682, CLN3, SIRT7, TNFRSF10B, RGS13, KHDC4, ARSD, DCLK2, SYNPO2L, FCF1, TMCO1, DDX27, PROP1, IL37, GORASP2, CTNND2, CLDN10,
KANSL1L, PRIM2, BIRC3, KCTD9, RPS4X, C22orf46P, RFC1, SWAP70, NSUN6, YBX1, PNP, CYP2J2, QPCTL, RUFY2, PDE4B, CD8B
